Gene set: ACAP1
Species: Homo sapiens
Database: Harmonizome dataset LINCS L1000 CMAP CRISPR Knockout Consensus Signatures
Description: ArfGAP with coiled-coil, ankyrin repeat and PH domains 1.  (NCBI Entrez Gene Database, 9744)
Link: https://ncbi.nlm.nih.gov/gene/9744
Set type: gene perturbation
Association: gene-gene associations by differential expression of gene A following perturbation of gene B
Measurement: gene expression by L1000 assay

Increased expression (250):
ADO, IFI27, EGR2, MAP7, IFI44L, IFI6, MX1, IRS2, TSPAN8, ISG15, TARP, LAMP3, IFI44, IFIT1, DNAJC12, AQP3, NIBAN1, DNAJA3, FABP4, RNF167, ETS2, MCL1, TCIM, CRYAB, ANOS1,
CHGB, NPIPB3, IL13RA2, LSM5, OAS3, CXCL2, TIMP1, OAS2, LGALS3BP, CLIC5, HSPB8, HSPA1A, NEFH, GNAS, NR4A2, KLK11, RGCC, ADI1, TENT5A, CD55, CLGN, SFTPA2, PIEZO2, CKM, RNF125,
SCGB1A1, SFTPB, ERBB3, SLC39A8, EIF2S3, TTN, LAMC2, CHAC1, TUBB2B, TNNC1, PEA15, PTGER4, ARG2, PRUNE2, EGFL6, ECM1, ADGRG2, LCP1, PFKP, PRDX2, TPM4, FOSL2, DKK3, CCL4, CASP7,
CXCL13, SEL1L3, TMEM100, RSAD2, IFIT3, CASP2, RELB, ASS1, ADRB2, NRBF2, FAM30A, IFRD1, ACTA1, HBEGF, GPM6A, ENSA, RET, HSPA8, ASNS, KLK10, PSAT1, MYBPC1, KLHL41, ENO3, TUG1,
MAVS, CD40, ANXA3, NBPF10, ZDHHC11, CTTN, MEIS1, HOMER3, CXCL11, UBR4, GBP1, PSMB8, HNRNPH3, ITPRID2, DCTN4, TJP2, ADAR, ARHGAP29, TAP1, NEBL, FNBP1, IRF7, ALCAM, GPM6B, USP18,
EGR1, SFTPC, IFIT2, PPP1R15A, CALCA, TAGLN2, MYL1, WARS1, COCH, KDR, VWF, CDH5, IARS1, SEMA3B, RIGI, NPR3, CSRP3, CXCL8, HERC6, CXCL1, LUM, PARP8, ZYX, TMSB15A, MORC2,
AQP1, ATF3, CCL18, GPC4, IRF9, HERC5, MFAP4, TRAPPC3, RBM5, NAB1, SIK1, SAMD9, ZNF43, ZDHHC6, ACADL, RRAGD, DNAJA1, CCDC6, RAPGEF2, TNIP1, LINC00623, MYH10, SPOCK2, FOXO1, GALNT7,
NDNF, PPP3CA, ATP2A2, RTN2, CALCRL, DIAPH1, RNF4, TRIB3, SV2C, FAR2, ZIC1, STK10, MYO1D, GABARAPL1, INHBA, SLC7A5, FOSL1, FCN3, MICAL2, SORBS1, TDO2, SNAP25, ANGPT1, DDX60, PSMB9,
DUSP10, GRB7, BMP2, DMAC2L, MB, KCNN2, SERTAD2, IKZF1, RNF146, RC3H2, HACD1, PDAP1, MYL2, ATF7IP, NID1, CCL14, HSP90AA1, CITED2, APOLD1, ATF4, SLC12A2, STIP1, RNFT1, MMP10, PDE4D,
JMJD1C, VCPKMT, CASK, UBA6, SLN, RASGRP3, BCL6, SLCO3A1, TNFRSF10B, CSTF2T, SFTPD, HSP90AB1, KPNA4, SSR3, PPP4R3A, OAS1, TMPRSS2, UBE3B, FAM13B, NKX2-2, SAMD4A, CLDND1, PDE4DIP, ABCG1, FEZ1

Decreased expression (249):
HSPB1, TMT1A, LYN, S100A8, SERPINF1, FGFR3, S100A9, CA12, LYZ, POU2AF1, PEG3, SCD5, SERPINA1, VTCN1, ISYNA1, SCGB1D2, ALDH1A1, LTF, APOA2, ALB, H1-2, PBX1, AHSG, S100A7, AK4,
ASRGL1, CSTA, FAM162A, PLPP3, IKBKE, AFP, PLOD2, PPP1R3C, FCGBP, AMDHD2, OPHN1, SRC, TOB1, GLDC, AKR1C3, RAP2A, OLFM4, AKR7A2, SERPINE2, CYP1B1, CTSH, IDH2, NFKBIE, MMP9, BLNK,
GPX2, NUDT11, VAV3, ITIH2, AKR1B10, AMBP, PDE8B, APOC2, NANOG, F3, AKR1C1, SFN, DCXR, AKR1C2, MXRA8, APOH, ALDH2, TCTN2, ENC1, PRKAR2B, RARRES1, EPHX1, SSBP2, CXCL12, HTRA1,
SPINK1, DCT, TTR, HBZ, DLK1, NQO1, SEC23A, SLC5A6, COL6A3, FXYD2, FCN1, TMEM14A, S100A4, SERPINB9, ZC2HC1A, ADAM9, CST3, ANPEP, FAM234B, NHERF1, RAP2B, KRT23, SATB2, NDN, PFN2,
TCN1, CAMK2N1, TSPAN5, GTPBP8, PLEKHF2, ZNF580, ADAMDEC1, CHI3L1, FOXG1, TNFAIP8, IGFBP5, STEAP3, PLBD1, SCPEP1, MPC2, CTSZ, ALDH4A1, SCGB2A2, CCL19, MGP, FADS1, EMP3, MEIS2, GABRP, LIN28A,
AEBP1, PI3, MDFIC, UCP2, CRLF1, ATP6V0E2, MCUB, GATM, SLC27A5, PMEL, CXCL14, PCCB, ABCD3, NPM3, HMGCS2, NPTX2, KRAS, FKBP14, ANXA5, FGB, NINJ2, ABHD14A, SCN3A, PLCD1, EFNB3,
RIPOR2, NTS, RNF128, JCHAIN, ITM2A, HAMP, BBOX1, EML3, CYBA, ARHGAP32, PSMB3, CTR9, FGG, LCN2, GABRB1, IPO13, CCNG1, RASAL1, TPSAB1, SFRP1, CAMK2A, HPF1, NIPSNAP2, SESN1, ASGR1,
APRT, RAB20, CPQ, PLS3, TRIB2, SCGB2A1, P4HTM, COL6A2, STXBP2, SYNGR3, LTA4H, H1-10, ALDH9A1, IARS2, SAMSN1, DOK5, TBC1D9, LDOC1, PLXNA1, SNX4, SOX2, AKAP1, FAIM, ANGPTL4, CETN2,
TSNAX, MBL2, ST6GAL1, FGFR4, TFF3, IL7, DHRS3, ALDH3A1, LHFPL2, ANTKMT, IFT88, NRGN, FARP1, RTL8C, PEX11A, ORM1, GNG12, KLF2, ASGR2, CCDC92, EFHD2, PLAAT4, DLG3, MAPK10, CLDN10,
AZF1, TSPO, APOBEC3B, GDF3, ZNF552, APOC1, SPINK5, MZB1, HLTF, OGFOD3, FASN, CLU, PAK3, CDKN2C, EREG, SLC29A1, SERPINB5, CRABP2, GLT8D1, SERPINB3, NOSIP, VPS35, XIC, DACT1
